# LJP009 A549 24H-PF 573228-10

Organism: Homo sapiens
Source: Enrichr library LINCS L1000 Chem Pert
Set type: genes differentially expressed after treatment with a drug or compound
Resource: https://clue.io/

Up-regulated or higher (6):
- CDKN1A (cyclin dependent kinase inhibitor 1A)
- CFD (complement factor D)
- ITGA3 (integrin subunit alpha 3)
- PLAT (plasminogen activator, tissue type)
- TSPAN4 (tetraspanin 4)
- ZMAT3 (zinc finger matrin-type 3)

Down-regulated or lower (11):
- CHI3L1 (chitinase 3 like 1)
- DKK1 (dickkopf Wnt signaling pathway inhibitor 1)
- ENOPH1 (enolase-phosphatase 1)
- ID2 (inhibitor of DNA binding 2)
- KHDRBS3 (KH RNA binding domain containing, signal transduction associated 3)
- KLK11 (kallikrein related peptidase 11)
- MAOB (monoamine oxidase B)
- NIBAN1 (niban apoptosis regulator 1)
- PDGFRA (platelet derived growth factor receptor alpha)
- S100P (S100 calcium binding protein P)
- SERPINF1 (serpin family F member 1)
